Set: CRCGN014_HEPG2_24H:F05
Species: Homo sapiens
Database: Harmonizome dataset Carcinogenome Chemical Perturbation Carcinogenicity Signatures
Description: kynurenic-acid 21.14 um perturbation at 24 h in HEPG2 (Carcinogenome)
Set type: small molecule perturbation
Association: gene-small molecule perturbation associations by differential expression of gene following small molecule perturbation
Measurement: gene expression by L1000 assay

Increased expression (24):
- HERC6 (HECT and RLD domain containing E3 ubiquitin protein ligase family member 6)
- P4HTM (prolyl 4-hydroxylase, transmembrane)
- NOTCH1 (notch receptor 1)
- MOK (MOK protein kinase)
- CARMIL1 (capping protein regulator and myosin 1 linker 1)
- DDX42 (DEAD-box helicase 42)
- HOXA10 (homeobox A10)
- EPN2 (epsin 2)
- CBR3 (carbonyl reductase 3)
- MYLK (myosin light chain kinase)
- CXCL2 (C-X-C motif chemokine ligand 2)
- GPER1 (G protein-coupled estrogen receptor 1)
- MNAT1 (MNAT1 component of CDK activating kinase)
- NFATC4 (nuclear factor of activated T cells 4)
- GATA3 (GATA binding protein 3)
- PNKP (polynucleotide kinase 3'-phosphatase)
- NOSIP (nitric oxide synthase interacting protein)
- PRR15L (proline rich 15 like)
- DCUN1D4 (defective in cullin neddylation 1 domain containing 4)
- ARID5B (AT-rich interaction domain 5B)
- CHEK2 (checkpoint kinase 2)
- AXIN1 (axin 1)
- HOXA10-HOXA9 (HOXA10-HOXA9 readthrough)
- TIMM17B (translocase of inner mitochondrial membrane 17B)

Decreased expression (28):
DNM1L, GOLT1B, TSPAN4, PPP2R5E, PCNA, GNAS, FASTKD5, IDH1, TLR4, FGFR4, ITGAE, HIF1A, LDHD, RNF167, TARBP1, SH3GL3, NT5DC2, PEG10, RTN1, CDC20, SNX11, ADI1, RGS2, EBNA1BP2, SLC10A3,
ZNF711, SUPV3L1, TWSG1
